Zfp36 Deficiency mouse GSE5324 sample 734
Mus musculus, Enrichr library Gene Perturbations from GEO

Study: GSE5324
Set type: genes differentially expressed after knockdown, knockout, mutation or overexpression of the named gene
Resource: http://www.ncbi.nlm.nih.gov/geo/

Up-regulated or higher (270):
2610524H06Rik, Abca1, Ackr3, Acot1, Adam19, Adamts2, Adamts9, Ahcy, AI839979, Ak5, Akr1b1, Alcam, Ankrd50, Aplp1, Arhgap22, Arxes2, Asns, Atf3, Atosb, B3galnt1, Basp1, Bckdhb, Bdnf, Bhlhb9, Bmp2,
Bpgm, Bst2, Cap2, Capn6, Cav1, Ccdc85a, Ccna2, Ccng2, Cd302, Cd59a, Cdkn2a, Cdkn2b, Cdsn, Cdt1, Chac1, Cks1b, Clcf1, Clip3, Crmp1, Csrp2, Cstf2t, Cth, Ctnnbl1, Cul7, Cxcl10,
Cyba, Daam1, Dact1, Ddah2, Dlgap4, Dnajb9, Dpysl3, Dusp1, Ect2, Eif6, Elavl2, Elovl4, Emp3, Eno2, Enpp2, Enpp5, Entrep3, Epb41l3, Epha2, Ereg, Eva1a, Ezr, Fabp5, Fbn1, Fbn2,
Fbxl16, Fbxo2, Flcn, Foxc2, Foxf1, Foxq1, Frat2, Fzd2, Fzd5, Fzd6, Galnt13, Galnt2, Gap43, Gask1b, Gbp3, Gdpd2, Ggh, Gm16405, Gpr153, Gprc5a, Grem1, Gsto1, Gtpbp10, Gvin1, Gyg1,
H19, H2ac23, Hapln4, Hic1, Hmox1, Hspb1, Hspb6, Htra1, Hycc1, Id2, Id4, Ifih1, Il11, Il1rl1, Il1rn, Ipo4, Itm2a, Jup, Kcnh2, Klf2, Klf4, Krt80, Kti12, Lbh, Ldhb,
Lgals3, Lipo1, Llgl1, Lmbr1, Lmo4, LOC100505027, Lpar1, Lsp1, Ltbp4, Ly75, Mageh1, Magoh, Manea, Map1lc3a, Mapk13, Mboat2, Mcm2, Mcm4, Mcm7, Mex3b, Mfap2, Mfap4, Pfn2, Mphosph6, Mrpl24,
Msln, Mthfd2, Mvb12a, Ndrg1, Ndrg4, Nectin2, Nell2, Ngef, Nicol1, Nipal1, Nipsnap1, Nmnat2, Notum, Nr4a1, Nr4a2, Nrep, Nrp1, Nsmce3, Odc1, Pate14, Pcdh18, Pcdh19, Pcdh9, Pde7a, Pdgfra,
Pdpn, Pfn1, Phyh, Pla2g7, Plagl1, Plpp3, Pltp, Ppid, Ppp1r15a, Prkar1b, Prkd1, Prkg1, Prl2c2, Procr, Psmb5, Psph, Ptgr1, Pthlh, Ptpre, Ptprf, Ptprn, Pxdn, Pycr1, Rab23, Rab29,
Rab33b, Rab39b, Ramp3, Rap2b, Rcan1, Rdh10, Renbp, Retreg1, Rhox5, Rnd1, Rnf130, Rnf19b, Rps6ka6, Rsbn1, Rtl3, Sars1, Sat1, Selenbp1, Sema3c, Sh3gl3, Slc14a1, Slc38a1, Slc3a2, Slc7a5, Slco4a1,
Slit2, Smarca1, Smc4, Sned1, Sort1, Sphk1, Srm, Stard10, Stc1, Tagln, Tamalin, Tbc1d9, Tcim, Tcn2, Tfpi, Tgm2, Thbd, Tinagl1, Tiparp, Tjp2, Tle1, Tmc4, Tmem120a, Tmem45a, Tmsb15l,
Tnc, Tnfaip6, Tsc22d2, Tspan15, Ttc9, Tubb2a-ps2, Tubb2b, Tubb3, Tuft1, Tusc1, Uchl1, Usp11, Vcam1, Vgll3, Vldlr, Wnt5a, Zcchc18, Zfp600, Zfp639, Zfp979

Down-regulated or lower (329):
Man1a, Enpep, Card19, Mt2, Msrb1, Eef1a2, Prkg2, Akr1c13, Atp5f1e, 6230424C14Rik, Lipa, Srpx2, Hmga2-ps1, Lbp, Tmem70, H2-K1, Phyhd1, Clu, Tmt1a2, Gsta4, Apln, Sulf2, F3, Pcbd2, Sord,
Rps9, Commd3, Gm14288, Lrrc75b, Cbr2, Traf5, Lpl, H1f0, Dmrta2, Cnksr3, Aldh3a1, Plaat3, Efemp1, Psca, Ppp1r12a, Klhdc8a, Il6, Cyp1b1, Eng, Scara3, Glipr1, Vegfc, Anapc13, Gpc4, Rbp1,
Inhba, Tsc22d1, Ly6a, Irx3, Aldh6a1, Serpinb2, Lmo7, Stbd1, Dusp4, Anxa11, Ehbp1, Nuak2, Plin4, Areg, Slc4a4, Col7a1, Aldh3b1, Smpdl3b, Irf5, Clybl, Col6a3, Bin3, Ccl9, Smoc2, Gstt1,
Aox1, Col4a1, Gm14419, Gpr176, Ggact, Mid1ip1, Ivd, Mindy2, Tacc1, Mrpl23, Commd6, Actr3b, Creg1, Tle2, Hmgn3, Rab9, Aoc3, Aspn, Csrp1, Itm2b, Sesn3, LOC100041885, Bok, Egr2, Styk1,
Bag2, Mir100hg, Stac2, Maff, Itgbl1, Cd74, Phlda3, Hp, Hspa1b, Abhd14b, BC028528, Fuca1, Ptn, C1s1, Idi1, Ccl7, Ier5, Cd109, Klf10, Fat1, Fhl2, Prelp, Tmem123, Bmp4, Serpinf1,
Pxdc1, Plscr2, Slc18b1, Ptgis, Hprt1, Tmem223, Plekha2, Ctsz, 2200002D01Rik, Ebf1, Cyb5a, H2bc22, Nsg1, Rabl2, Tmem119, Ppbp, Mtap, Sec16b, Ephb6, Fst, Hacd1, Cyp26b1, Cntn3, Niban1, Hivep3,
Atg10, Pdp1, Steap4, Itga5, Appl2, Casp7, Eda2r, Ifitm3, Lmcd1, Zmat3, Selenop, H2bc4, Abi3bp, 8430436N08Rik, Il18, Pkp2, B2m, Snx10, Phactr1, Igfbp7, Fmo1, Cish, Slc38a4, Fah, Hdgfl3,
Aqp1, H2-L, Pmp22, LOC100045866, Omd, Ccdc85b, Mgp, Cspg4, Akap12, Mtm1, MARC2, 2310076G05Rik, Plpp1, Pdlim2, Serpinb1a, Smim3, C1qtnf12, Gcnt2, Lcn2, Smap2, Lmod1, Slc24a3, Vmn1r148, Igf2bp2, Ar,
Gtf2f2, Sash1, Eloc, Ccng1, Sgcd, Mir1931, H2-T23, Pfkfb4, Esyt2, Ebf3, Cdk18, Uqcc5, Hs6st2, H2-D1, Csf1, Tspan17, Maoa, Clic4, Pparg, Arid5b, Ephx1, Ly6c1, Ly6e, Frk, Olfml3,
Cldn34c1, Fig4, Gpnmb, Chst1, Cryab, Agpat2, Csprs, H60a, Actg2, Sema7a, Neat1, Mgst2, Mir17hg, Xist, Serpinb9, Postn, Slc43a1, Akr1c12, Lgals3bp, Nxf3, Gadd45g, Eno3, Irx2, Bicc1, Ccn5,
Col4a2, Thbs2, Itih2, Arhgdib, Pdgfb, Serpina3g, Svep1, Serpine2, Vax2, Pf4, Lifr, Irak2, Gadd45b, Creb3l1, Mrgprf, Card10, Scara5, Dstn, Colec12, S100a1, Foxd1, Plscr1, Ank, Rps27l, Slc7a2,
Sod3, Nudt4, Pdk4, Islr, Arc, Pon3, Camk2g, Cmbl, Gmds, S1pr3, Dglucy, Mustn1, Trim25, Fbln1, Pawr, Itga1, Adamtsl3, Osmr, Slco2a1, Tmem205, Epha4, Ifi202b, Meis2, Nid2, Ak3,
Cdkn1a, Epdr1, Cdh11, Echdc3, Ripk3, Cox8c, Dnajc15, Fgfr1, Emb, Ankrd1, Gstm2, Pakap, Fam13c, D930003E18Rik, Cavin3, Mmp2, Cisd3, Tgfbi, Sil1, Nnmt, Otor, Cited2, Caprin2, Foxred2, Msrb3,
Galk2, Npr3, Tnfaip3, Crlf2
